Organism: Homo sapiens
Source: DSigDB
Evidence: expression signature from Connectivity Map microarrays

Down in PC3 cells (13):
ATM CYP1B1 DCAF7 HADHA LIMD1 MIR4745 NSD2 PALM2AKAP2 PLAU PLEC PTBP1 SMARCA4 TRRAP

Up in PC3 cells (1):
PBXIP1

Compound: desoxycortone
